Atxn1 Knock-in mouse GSE2867 sample 259
Mus musculus, Enrichr library Gene Perturbations from GEO

Study: GSE2867
Set type: genes differentially expressed after knockdown, knockout, mutation or overexpression of the named gene
Resource: http://www.ncbi.nlm.nih.gov/geo/

Up-regulated or higher (335):
Aamp, Aatk, Acin1, Actb, Adam11, Ahsa1, AI837181, Akr1a1, Ank, Ankrd40, Dao, Ap2a1, Ap3d1, Apbb3, Appl2, Aprt, Arf1, Arf5, Arl6ip5, Arl8a, Armcx2, Atp1a1, Atp1a3, Atp5f1d, Atp5mc3,
Atp5mf, Atp5mj, Atp5pf, Atp6v0b, Atp6v0c, Atp6v1b2, Atp6v1e1, Atxn10, Babam1, Bccip, Bex1, Bex3, C2cd2l, Cadm3, Cadps2, Calm2, Calm3, Caln1, Ccni, Ccnt1, Cct3, Cd47, Celf4, Chchd10, Chchd2l2,
Cirbp, Cited2, Clstn3, Cntfr, Coro2b, Cox4i1, Cox5a, Cox6c, Cox7a2, Cplx1, Cr1l, Csnk1g2, Ctbp1, Dctn1, Dctn2, Ddah2, Dennd11, Dnajb9, Dtx3, Dync1i1, Dynll2, Eef1a1, Eef1b2, Eef1g, Eef2,
Eid1, Eif4h, Eif5a, Emc10, Emc2, Eno2, Epn1, Erdr1x, Erh, Ero1a, Erp29, Extl2, Fbl, Fgfr1, Fis1, Flot2, Fxyd6, Gdi1, Gm10221, Gm12191, Gm13430, GM19558, GM19974, Gm2710, Gm4076,
Gm4596, Gm5805, Gm8225, Gnb5, Gng3, Golga7, Got2, Gpr37l1, Gprasp1, Grb2, Gripap1, Grpel1, Gsk3a, H1f0, H2az1, H2bc13, H3f3a, H3f5, Hcfc1r1, Hk1, Hnrnph1, Hnrnpk, Hnrnpl, Hnrnpul1, Hp1bp3,
Hspa8, Igsf8, Il17re, Ina, Irf2bp1, Iscu, Itm2b, Jtb, Jund, Kcna2, Kdelr1, Klc2, Klhl9, Laptm4a, LOC100503721, LOC630855, Lrrc58, Lypla2, Macroh2a1, Magee1, Map1lc3a, Mapk10, Mapk8ip2, Mapre3, Mapt,
Marcks, Mat2a, Matr3, Metap2, Mid1ip1, Mif, Mink1, Morf4l2, Psap, Mycbp2, Nae1, Ncdn, Ndfip1, Ndfip2, Ndufa1, Ndufa13, Ndufa3, Ndufc2, Ndufs2, Ndufv3, Nedd8, Nell2, Nfix, Nfkbib, Nipsnap2,
Nol6, Nptn, Nr1d2, Nsfl1c, Nudt3, Oat, Oaz1, Oaz2, Oxct1, Pacsin1, Paip2, Pcsk1n, Per1, Pfn1, Picalm, Pisd, Polr2a, Polr2l, Pom121, Ppia, Ppp2r1a, Prdx1, Prdx2, Prkaca, Prnp,
Prpf19, Prrt1, Psmb6, Psmb7, Ptms, Pygm, Rab11b, Rab15, Rab3a, Rab5a, Rab5if, Rab6a, Rab6b, Rabac1, Raly, Rbm3, Rcn2, Rhbdl1, Rhob, Rian, Rnf167, Rnf208, Rnf220, Rnu7, Rpl10,
Rpl13a, Rpl17-ps10, Rpl17-ps9, Rpl31-ps17, Rpl34, Rpl35a, Rpl38, Rpl39, Rpl7, Rplp1, Rps14, Rps15, Rps16-ps2, Rps17, Rps2, Rps23, Rps24, Rps25, Rps27a, Rps28, Rraga, Rtl8a, Rtn1, S100b, Samd4b,
Sbf2, Scd2, Schip1, Setd3, Sf3a2, Sf3b3, Sgk1, Skp1, Slc22a17, Slc24a3, Slc25a3, Slc25a4, Slco1a4, Smdt1, Smim12, Snap25, Sncb, Snhg11, Snrnp70, Snrpn, Snx17, Snx3, Sparc, Spock1, Spock2,
Srrm2, Srsf5, Srsf9, Stk25, Stmn3, Stx7, Suclg1, Syn1, Synpr, Syt11, Tagln3, Tbc1d10b, Tceal3, Tcf25, Tcl1b3, Tecpr1, Tecr, Tff1, Tma7, Tmsb10, Tmsb4x, Tmx1, Tomm6, Tpm3, Trappc3,
Trim3, Trim32, Tsen34, Ttr, Tuba1a, Tuba1b, Tubb4a, Txndc16, U2af1, Uba1, Ubald1, Ubb-ps, Ube2e3, Ubr3, Uchl1, Uqcrb, Uqcrc1, Usp22, Usp7, Vamp2, Vcp, Vdac2, Vdac3, Wbp2, Xist,
Yipf1, Ypel3, Ywhae, Zbtb18, Zcchc18, Zdhhc8, Zfp207, Zfp275, Zfp385a, Zic1

Down-regulated or lower (265):
Scn2a, Trp53inp2, Gdf10, Gm5526, Tprg1l, Ldha, Fez1, Slc6a17, Enpp2, Ptprr, Hba-a1, Fam107b, Manf, Rpia, Cadm4, Cbx6, Vta1, Chn1, Zmynd8, Sumo2, Zrsr2-ps1, Atp2a3, Rwdd1, Tuba4a, Itpr1,
Mal, Thy1, Clk1, Ddx6, Klhl26, Gria1, Stk17b, Gm11847, Atp2b2, Timp4, Gm3579, Rpl4, Calb1, Gm16374, Ptpn11, Hacd3, Cltc, Nptx1, Gng13, Stmn1, Anp32a, Ppt2, Sh3gl2, Gm6788, Cdk2ap1,
Ppp1cc, Cyfip2, Psmd2, Ndrg2, Uqcrfs1, Mef2d, Arl3, Ca2, Atp5f1c, Mfhas1, Atp2a2, Map7d1, Cacna1g, Spcs3, Selenow, Selenot, Zmat3, Hspa5, Kctd12, Apoe, Ipo5, Kcnip4, Omg, Snap91, Dennd5a,
Vti1b, Tmem132a, Gm12481, Aldoc, Kif21a, Gabra1, Nedd4, Dgkz, Sparcl1, Rogdi, Kitl, Shank3, Agt, Cnr1, Hnrnpa3, Fdx1, Wnk1, Rps3a1, Msmo1, Kcnd2, Kcnip3, Eno1b, Scn1b, Myl6, Cplx2,
Glud1, Hlf, Gnao1, Grid2, LOC100044627, Rundc3a, Ampd2, Ranbp1, Septin3, Tmem9b, Pcp4, Creg1, Lxn, Chmp1a, Sorl1, Rps27rt, Gria4, Cnp, Nnat, Rps6-ps4, Aldoa, Mtss1, Dynll1, Cnbp, Lpgat1,
Cbln1, H3f3b, Chgb, Slc38a1, Ccnl2, Ctsd, Ociad1, Pitpnm1, Get3, Ptma, Rbfox1, Arrb1, Mprip, BC094435, Mobp, Prkar1a, Clstn1, Ap1b1, Slc12a5, Rock2, Dusp1, Htra1, Neurod1, Capns1, Ubc,
Plekhb1, Ptov1, Arpc5l, Atp8a1, Neo1, Atxn7l3, Rps18-ps6, Gad1, Hbb-b1, Itpka, Sptan1, Glul, Klhdc3, Hcn1, Clu, Arhgef12, Arl5a, Nckap1, Slc27a4, Rnf19b, Paqr7, Dner, Sbk1, Scg2, Gprc5b,
Atl2, Hsp90ab1, Sesn3, Hdac5, Pcp2, Icmt, Dnajb11, Chmp4b, Wdfy3, Lamp1, Gpi1, Gm6793, Igfbp5, Hnrnpul2, Kdm3b, Hmgcs1, Sidt2, Gm10268, Dnm1, Impact, Rps3, LOC100045866, Senp3, Elovl5, Dvl1,
Nrep, Gpbp1, Washc2, Hopx, Plcb4, Phf23, Gde1, Npepps, Inpp5a, Itpkb, Ckb, Ccnl1, Cst3, Dbndd2, Cerk, Smim14, Atp6v1h, Ablim1, Alas2, Ackr1, Prkcg, Slc1a3, Bsg, Calb2, Plp1,
Ca8, Ctnnd2, Hpcal1, Slc4a4, Pla2g7, Ppp1r17, Got1, Eif3b, Epc1, Cct5, Rnf123, Atp1b2, Ppp3ca, Aqp4, Pebp1, Snrk, Trpc3, Pfkm, Actg1, St8sia5, Marchf6, Hsp90aa1, Selenom, Sema7a, Drap1,
Rps5, Hsp90b1, Rgs8, Sptbn2, Kat2b, Cops3, Ckap5, Plpp3, Sar1b, Rnf10, Vps26a, Sfr1, Rpl19, Gtf2i, Trf
